# fenbendazole-3888

Organism: Homo sapiens
Source: Harmonizome dataset CMAP Signatures of Differentially Expressed Genes for Small Molecules
Set type: small molecule perturbation
Association: gene-small molecule associations by differential expression of gene following small molecule perturbation
Measurement: gene expression by microarray

Increased expression (99):
- A2M (alpha-2-macroglobulin)
- ACKR5 (atypical chemokine receptor 5)
- ACP3 (acid phosphatase 3)
- ALDH3A1 (aldehyde dehydrogenase 3 family member A1)
- AP1S1 (adaptor related protein complex 1 subunit sigma 1)
- AP2B1 (adaptor related protein complex 2 subunit beta 1)
- AREG (amphiregulin)
- ATF3 (activating transcription factor 3)
- ATF6B (activating transcription factor 6 beta)
- ATP2B2 (ATPase plasma membrane Ca2+ transporting 2)
- BDKRB2 (bradykinin receptor B2)
- BIRC3 (baculoviral IAP repeat containing 3)
- BTN3A1 (butyrophilin subfamily 3 member A1)
- BUB1 (BUB1 mitotic checkpoint serine/threonine kinase)
- C4BPA (complement component 4 binding protein alpha)
- CASR (calcium sensing receptor)
- CEACAM4 (CEA cell adhesion molecule 4)
- CLTA (clathrin light chain A)
- COL16A1 (collagen type XVI alpha 1 chain)
- COMT (catechol-O-methyltransferase)
- CPB1 (carboxypeptidase B1)
- CREBBP (CREB binding lysine acetyltransferase)
- CXCR6 (C-X-C motif chemokine receptor 6)
- DDIT3 (DNA damage inducible transcript 3)
- DRD2 (dopamine receptor D2)
- DUSP4 (dual specificity phosphatase 4)
- EGR1 (early growth response 1)
- ERO1B (endoplasmic reticulum oxidoreductase 1 beta)
- ETS2 (ETS proto-oncogene 2, transcription factor)
- FBLN1 (fibulin 1)
- FBXL18 (F-box and leucine rich repeat protein 18)
- FEZ1 (fasciculation and elongation protein zeta 1)
- FKBP10 (FKBP prolyl isomerase 10)
- GFER (growth factor, augmenter of liver regeneration)
- GGA3 (golgi associated, gamma adaptin ear containing, ARF binding protein 3)
- GGT1 (gamma-glutamyltransferase 1)
- GRM1 (glutamate metabotropic receptor 1)
- GSK3A (glycogen synthase kinase 3 alpha)
- HBEGF (heparin binding EGF like growth factor)
- HMOX1 (heme oxygenase 1)
- ICA1 (islet cell autoantigen 1)
- ICAM1 (intercellular adhesion molecule 1)
- IFNA14 (interferon alpha 14)
- IL21R (interleukin 21 receptor)
- IL23A (interleukin 23 subunit alpha)
- IL6 (interleukin 6)
- INHBE (inhibin subunit beta E)
- ITGA2 (integrin subunit alpha 2)
- ITGB3 (integrin subunit beta 3)
- ITIH3 (inter-alpha-trypsin inhibitor heavy chain 3)
- KCNK10 (potassium two pore domain channel subfamily K member 10)
- LARP6 (La ribonucleoprotein 6, translational regulator)
- LDLRAD4 (low density lipoprotein receptor class A domain containing 4)
- MAFF (MAF bZIP transcription factor F)
- MAP1A (microtubule associated protein 1A)
- MAP1B (microtubule associated protein 1B)
- MBD2 (methyl-CpG binding domain protein 2)
- MVB12B (multivesicular body subunit 12B)
- MYL4 (myosin light chain 4)
- NIBAN1 (niban apoptosis regulator 1)
- NUPR1 (nuclear protein 1, transcriptional regulator)
- OR2F1 (olfactory receptor family 2 subfamily F member 1)
- PACS1 (phosphofurin acidic cluster sorting protein 1)
- PARVA (parvin alpha)
- PBX2 (PBX homeobox 2)
- PDCD1 (programmed cell death 1)
- PHLDA1 (pleckstrin homology like domain family A member 1)
- PLA2G4C (phospholipase A2 group IVC)
- PLD1 (phospholipase D1)
- PPP3R1 (protein phosphatase 3 regulatory subunit B, alpha)
- PTPRCAP (protein tyrosine phosphatase receptor type C associated protein)
- PXDC1 (PX domain containing 1)
- RAB11B (RAB11B, member RAS oncogene family)
- RBM5 (RNA binding motif protein 5)
- RCE1 (Ras converting CAAX endopeptidase 1)
- REC8 (REC8 meiotic cohesin complex component)
- RELB (RELB proto-oncogene, NF-kB subunit)
- RIF1 (replication timing regulatory factor 1)
- RPLP2 (ribosomal protein lateral stalk subunit P2)
- RPS6KA2 (ribosomal protein S6 kinase A2)
- SEC23IP (SEC23 interacting protein)
- SEZ6L (seizure related 6 homolog like)
- SH3BP2 (SH3 domain binding protein 2)
- SLC35E2A (solute carrier family 35 member E2A (pseudogene))
- SLC7A11 (solute carrier family 7 member 11)
- SNAP25 (synaptosome associated protein 25)
- SPEN (spen family transcriptional repressor)
- ST20 (suppressor of tumorigenicity 20)
- ST6GAL1 (ST6 beta-galactoside alpha-2,6-sialyltransferase 1)
- TAPBP (TAP binding protein)
- TBL2 (transducin beta like 2)
- TCIM (transcriptional and immune response regulator)
- TIMELESS (timeless circadian regulator)
- TIMP3 (TIMP metallopeptidase inhibitor 3)
- TLR2 (toll like receptor 2)
- TNFAIP3 (TNF alpha induced protein 3)
- TRIM36 (tripartite motif containing 36)
- ZC3H7B (zinc finger CCCH-type containing 7B)
- ZNF358 (zinc finger protein 358)

Decreased expression (98):
ABHD18, ALPK1, ATP8B1, B3GALT4, BIRC7, C14orf93, CAMK1, CCDC85C, CFAP44, CGREF1, CPPED1, CYP26A1, DENND4C, DMC1, DPY19L1P1, ERCC2, ERCC4, EXD3, FBXO5, FRS2, GATC, GINS4, GPR27, GRTP1, GTF2H3,
GTF2I, GUSBP3, H2BC8, H4C6, HMGB3P1, HOXA4, HOXC10, HYI, IFT22, IL22, ITFG2, KIAA0894, KLHL27, LHX6, LIG4, LIN7A, LINC00115, LRRC37A3, MAVS, NLRX1, NME5, NOL12, NPTX1, NPY5R, OPA3,
PCDHA9, PLEKHA2, PLEKHF1, POLM, POLR2J2, PORCN, PRKAG1, PRRG4, RAB30, RAB3A, RALGPS2, RFXAP, RND1, SCAI, SCGB2A2, SDF2L1, SLC25A21, SLC44A1, SLC7A2, SMPDL3B, SPOUT1, SREK1IP1, SUZ12P1, TAOK1, TBC1D19,
TBC1D2, TCP10L3, TDRD1, TEP1, TESC, THOP1, TIMM50, TRMT2B, UPK3B, VCPIP1, WDR33, WHR1, XPNPEP3, XRCC2, ZBTB6, ZIC3, ZNF204P, ZNF551, ZNF574, ZNF611, ZNF652, ZNF665, ZNF669
